Organism: Homo sapiens
Source: Harmonizome dataset CMAP Signatures of Differentially Expressed Genes for Small Molecules
Set type: small molecule perturbation
Association: gene-small molecule associations by differential expression of gene following small molecule perturbation
Measurement: gene expression by microarray

Increased expression (100):
- ACVR1B (activin A receptor type 1B)
- LINC00597 (long independently transcribed non-coding RNA 597)
- HBS1L (HBS1 like translational GTPase)
- SCAF4 (SR-related CTD associated factor 4)
- WHR1 (winged helix repair factor 1)
- GRAMD4 (GRAM domain containing 4)
- CCDC28B (coiled-coil domain containing 28B)
- SLC25A23 (solute carrier family 25 member 23)
- NR3C1 (nuclear receptor subfamily 3 group C member 1)
- VGF (VGF nerve growth factor inducible)
- NRF1 (nuclear respiratory factor 1)
- C19orf73 (chromosome 19 open reading frame 73)
- OTUD4 (OTU deubiquitinase 4)
- SKP2 (S-phase kinase associated protein 2)
- CDK13 (cyclin dependent kinase 13)
- DTX2P1-UPK3BP1-PMS2P11 (DTX2P1-UPK3BP1-PMS2P11 readthrough, transcribed pseudogene)
- KANSL1L (KAT8 regulatory NSL complex subunit 1 like)
- ATAT1 (alpha tubulin acetyltransferase 1)
- PVR (PVR cell adhesion molecule)
- EPHX2 (epoxide hydrolase 2)
- BTBD7 (BTB domain containing 7)
- MINDY3 (MINDY lysine 48 deubiquitinase 3)
- F3 (coagulation factor III, tissue factor)
- BRD4 (bromodomain containing 4)
- ZER1 (zyg-11 related cell cycle regulator)
- PIN4 (peptidylprolyl cis/trans isomerase, NIMA-interacting 4)
- PCNX1 (pecanex 1)
- VPS13D (vacuolar protein sorting 13 homolog D)
- CBX7 (chromobox 7)
- MTAP (methylthioadenosine phosphorylase)
- BTN2A2 (butyrophilin subfamily 2 member A2)
- B4GALT2 (beta-1,4-galactosyltransferase 2)
- PRLR (prolactin receptor)
- PDE4DIP (phosphodiesterase 4D interacting protein)
- TRIM66 (tripartite motif containing 66)
- ZNF589 (zinc finger protein 589)
- YIPF2 (Yip1 domain family member 2)
- NPFF (neuropeptide FF-amide peptide precursor)
- CDADC1 (cytidine and dCMP deaminase domain containing 1)
- ADAP1 (ArfGAP with dual PH domains 1)
- MED27 (mediator complex subunit 27)
- VPS53 (VPS53 subunit of GARP complex)
- RPGRIP1L (RPGRIP1 like)
- TRPV1 (transient receptor potential cation channel subfamily V member 1)
- ANKRD6 (ankyrin repeat domain 6)
- OPA3 (outer mitochondrial membrane lipid metabolism regulator OPA3)
- SCAND2P (SCAN domain containing 2 pseudogene)
- ADGRG2 (adhesion G protein-coupled receptor G2)
- HIPK2 (homeodomain interacting protein kinase 2)
- SEC63 (SEC63 protein translocation regulator)
- MCM3AP (minichromosome maintenance complex component 3 associated protein)
- FSTL3 (follistatin like 3)
- KPNA5 (karyopherin subunit alpha 5)
- ABCA2 (ATP binding cassette subfamily A member 2)
- RMND5A (required for meiotic nuclear division 5 homolog A)
- EHD2 (EH domain containing 2)
- KRAS (KRas proto-oncogene, GTPase)
- ZMYM2 (zinc finger MYM-type containing 2)
- THNSL2 (threonine synthase like 2)
- SCAI (suppressor of cancer cell invasion)
- NF1 (neurofibromin 1)
- CUL7 (cullin 7)
- HRK (harakiri, BCL2 interacting protein)
- DNAJB12 (DnaJ heat shock protein family (Hsp40) member B12)
- ERAP1 (endoplasmic reticulum aminopeptidase 1)
- TRIM23 (tripartite motif containing 23)
- MAX (MYC associated transcriptional regulator X)
- GSK3A (glycogen synthase kinase 3 alpha)
- FAM184A (family with sequence similarity 184 member A)
- PATZ1 (POZ/BTB and AT hook containing zinc finger 1)
- ZNF227 (zinc finger protein 227)
- ZBTB44 (zinc finger and BTB domain containing 44)
- MAP9 (microtubule associated protein 9)
- GUSBP3 (GUSB pseudogene 3)
- TAF9B (TATA-box binding protein associated factor 9b)
- DIP2A (DIP2 acetate--CoA ligase A)
- MAGOH2P (mago homolog 2, pseudogene)
- TFPI2 (tissue factor pathway inhibitor 2)
- IFT140 (intraflagellar transport 140)
- ALOX15 (arachidonate 15-lipoxygenase)
- SLC24A1 (solute carrier family 24 member 1)
- MACF1 (microtubule actin crosslinking factor 1)
- SSBP1 (single stranded DNA binding protein 1)
- FDPS (farnesyl diphosphate synthase)
- IDI2-AS1 (IDI2 antisense RNA 1)
- TRIM33 (tripartite motif containing 33)
- SCLY (selenocysteine lyase)
- HIPK3 (homeodomain interacting protein kinase 3)
- RALGDS (ral guanine nucleotide dissociation stimulator)
- LOC644450
- PASK (PAS domain containing serine/threonine kinase)
- EPB41L5 (erythrocyte membrane protein band 4.1 like 5)
- ATP9A (ATPase phospholipid transporting 9A)
- XIAP (X-linked inhibitor of apoptosis)
- GNAZ (G protein subunit alpha z)
- KMT2A (lysine methyltransferase 2A)
- MRTFA (myocardin related transcription factor A)
- DPYSL4 (dihydropyrimidinase like 4)
- SFTPB (surfactant protein B)
- LIN7A (lin-7 cell polarity scaffold A)

Decreased expression (98):
ABLIM3, ACTR8, ADCY7, ADGRE5, ADM, AEN, AFAP1, ASCC2, ATAD5, BAGE, BAHCC1, BCAS1, CAPG, CASP3, CENPT, CHML, CHST11, CLCN6, DNM1, EEF2KMT, EMSY, ENTPD7, FAAH, FAM86C1P, FHIP2B,
FKBP5, GCNT1, GLRX, GPATCH3, GRTP1, GUCY1B2, H2AC11, HDAC5, HS1BP3, IL17RB, INF2, IRF7, KDM5C, KLF7, LAMA5, LIN7B, LRRC61, LYPLA2P1, MAP1S, MAP3K1, MAP3K6, MAPK12, MC1R, METTL25B, MFSD11,
MPI, MRPL44, NALF2, NKAIN1, NRGN, OLFML2A, OSGEPL1, OTUD3, P2RX5, P3H1, PGR, PIK3R2, PISD, PPM1E, PTDSS2, PTPRU, PYCR3, RAB11FIP5, RAMP1, RECQL4, RFTN1, RNF2, RNF31, RNF39, RPH3AL,
SCD5, SEMA4D, SKIC2, SLC39A7, SPIDR, STARD5, STK25, STRN, SYNGR3, TBC1D22A, TEDC2, THBS3, TNS2, TPTE, TRAF6, UBXN6, UNC13B, USP20, ZBTB22, ZNF408, ZNF41, ZNF432, ZNF510

Gene list: LY-294002-996
